Organism: Mus musculus
Source: Enrichr library SysMyo Muscle Gene Sets
Set type: genes differentially expressed in disease samples or models against controls
Resource: http://sys-myo.rhcloud.com/

Down-regulated or lower (41):
- Abcb1a (ATP-binding cassette, sub-family B member 1A)
- Ablim3 (actin binding LIM protein family, member 3)
- Aplnr (apelin receptor)
- Aspn (asporin)
- Bhlhb9 (basic helix-loop-helix domain containing, class B9)
- C1qtnf9 (C1q and tumor necrosis factor related protein 9)
- Cd83 (CD83 antigen)
- Cdkn1c (cyclin dependent kinase inhibitor 1C)
- Chm (CHM Rab escort protein)
- Col15a1 (collagen, type XV, alpha 1)
- Col8a1 (collagen, type VIII, alpha 1)
- Cxcr4 (C-X-C motif chemokine receptor 4)
- Cytl1 (cytokine-like 1)
- Dchs1 (dachsous cadherin related 1)
- Ddah2 (DDAH family member 2, ADMA independent)
- Eva1b (eva-1 homolog B)
- Fap (fibroblast activation protein)
- Fcgr2b (Fc receptor, IgG, low affinity IIb)
- Fxyd6 (FXYD domain-containing ion transport regulator 6)
- Gamt (guanidinoacetate methyltransferase)
- Gas2 (growth arrest specific 2)
- Gask1b (golgi associated kinase 1B)
- H19 (H19, imprinted maternally expressed transcript)
- Hbegf (heparin-binding EGF-like growth factor)
- Inka1 (inka box actin regulator 1)
- Iqgap2 (IQ motif containing GTPase activating protein 2)
- Kitl (kit ligand)
- Klf10 (Kruppel-like transcription factor 10)
- Lmod3 (leiomodin 3 (fetal))
- Lrrc39 (leucine rich repeat containing 39)
- Lxn (latexin)
- Mest (mesoderm specific transcript)
- Nherf4 (NHERF family PDZ scaffold protein 4)
- Nrep (neuronal regeneration related protein)
- Pgm2l1 (phosphoglucomutase 2-like 1)
- Prickle2 (prickle planar cell polarity protein 2)
- Pxdn (peroxidasin)
- S100a16 (S100 calcium binding protein A16)
- Sparcl1 (SPARC-like 1)
- Tjp1 (tight junction protein 1)
- Wif1 (Wnt inhibitory factor 1)

Set: MGS962 Murine age8wk heart staphylococcal enterotoxin B 24h v control GSE52474
Study: GSE52474
